Gene set: Mouse liver 6 months vs 26 months GSE20425 aging:372
Species: Mus musculus
Database: Enrichr library Aging Perturbations from GEO
Study: GSE20425
Set type: genes differentially expressed between older and younger samples
Resource: http://www.ncbi.nlm.nih.gov/geo/

Up-regulated or higher (344):
Lmo7, Csad, Orm2, Irf9, Pklr, Noct, Mat2a, Il9r, Sp1, Cebpa, Slc23a1, Ang2, Tmem119, Mlec, Snx10, Gjb2, Tbc1d24, Pdcd4, Col15a1, Serpina12, Serpina10, Tmem176a, Prss1l, Slc3a1, Dhrs7,
Tgtp1, Adipor2, Alcam, Zbtb48, Hspa1b, Igkv4-55, Lrp1, Hp1bp3, Igkv4-59, Ssbp1, Pkhd1, Parp2, Mrpl16, Ifna15, Ighv1-54, H1f0, H2-Q1, Stbd1, Gsn, Igtp, Rnase4, Fasn, AW112010, Slc4a4, Mdfic,
Nars1, Nmi, Cyp7b1, Cpt1a, Usp18, G0s2, Tmem167, Hsph1, Snhg5, Cog5, Tef, Tgds, H2-T11-ps, Foxa2, Nme3, Papss2, Pisd, Phldb2, Septin2, Ang, Socs2, Nat2, Tmem179b, Cxcl9, AW549877,
Fip1l1, Nde1, Ttc14, Smarca2, Card19, Ergic1, Sh3bgrl2, Igkc, H2-DMb1, Ifi27, Lama3, Igkv4-72, Ighv14-2, Tmem230, Itih4, Igkv4-74, Atxn2, Rab5c, Nfix, Raet1a, Psmb8, AI314180, Pltp, Mgat2, Thrsp,
Sh3bgrl, Hnrnpl, Usp22, STXBP3A, C4a, Atf5, Nr1d2, Slc2a2, Ablim1, Dio1, Glo1, Ttc33, Slirp, Hpf1, Cd74, Sardh, Shisa5, Sgip1, Cxcl1, Ctsz, Lcn2, Amy1, Saa-ps, Lamtor2, Hrg,
Npc1, Isg15, Psmb10, Man2a1, Ankrd46, Tbk1, Hdhd5, Zscan26, Epb41l4aos, Fam98a, Upp2, Apof, Cipc, Rbm3, Slc22a23, GM19286, Lgals1, Med10, Mecp2, Il13ra1, Igkj1, Txlng, Hc, Irgm2, Tom1l1,
Jchain, Pparg, Comt, Alas1, Serping1, Ssr4, Dcn, Apoa4, Zfp207, Ifi27l2a, Sri, Cxcl12, Dhx36, Gmnn, Rars2, Rrbp1, Gnai1, Hopx, Ndufc2, Wfdc21, Uxs1, Dbp, Xbp1, Tbrg1, Ammecr1l,
Krt16, Nop58, Prl7a1, Ifi47, Ero1b, Wwc1, Gml2, Pros1, Ifi35, Ighv1-74, Sephs2, Hmgcs1, Arsa, Nnmt, Cfi, Mycbp2, Fut8, Cyp2a5, Hpx, Nr1d1, Sdc4, Rcan3, BC094435, Atm, Mrps2,
Zbtb20, Ambp, Psme2, Nampt, Apcs, Mafb, Mcm10, Stag1, Farsb, Trim25, Gpcpd1, Tm7sf3, 6430706D22Rik, Nat1, Iigp1, Ezr, Igkv4-71, Nras, Gbe1, Kera, Mid1ip1, Ighg2b, Wnt7a, Saa2, Slc27a2,
Zfpm1, Ak4, Ccdc6, Zfp125, Tsku, Igkv4-58, Hesx1, P2rx4, Mpeg1, Xlr3b, Uso1, Coch, Cog6, Ppara, Prnp, Gbp3, Uty, Cdhr5, Angptl2, Ly6a, Tor1aip2, Zfp97, C4bp, Serinc1, Irgm1,
Ppp1r15b, Gnpnat1, Rreb1, Apob, Psmb9, Ly6e, Sc5d, Tob1, Gnat1, Gcg, Ctsc, Nfib, Bhlhe40, GM20341, Ube2a, Mob1b, H1f2, Ppig, Smoc2, Atp11a, Gm7609, Hamp, Igk-V1, Usp2, St6gal1,
Elp2, Ubqln2, Wdr20, LOC433053, Ak2, Lgals3bp, Gbp7, Ifih1, Nrp1, Timcc, Tpmt, Inhbe, Tmem176b, GM19558, Onecut1, AI464131, Fndc3a, Itih3, Tmco1, Ppnr, LOC674800, Rraga, Tmed3, Gm4354, Gm10845,
H2-L, Zfp617, 0610005C13Rik, Taok3, Igkv4-68, Dmap1, Lpgat1, Hnrnpa3, Fgfr1op2, Vnn1, Svs5, Scaf11, Septin10, Lyrm2, Cyp7a1, Sqle, Cphx1, Ifitm3, Ccdc90b, Limd1, Cstf2t, Irf7, Gpx3, Casp8, H2-T22,
Bcap29, Slc26a1, Gpalpp1, Ctss, Pik3r1, Rbp1, Plac9, Tk2, Ireb2, Sec11c, Cdh2, Igkv4-70, Slc30a5, Atp1a1, H2-Q7, Idi1, Orm1, Pter, Fbxo21

Down-regulated or lower (256):
2410004B18Rik, 6820431F20Rik, AA517631, Abcb10, Abcc1, Abcc3, Abcc5, Abcg2, Acaa1b, Acot1, Actg1, Actl6b, Adgrl1, Akap12, Ang3, Apobec1, Aqp2, Atf3, Atn1, Atp13a3, Atp5pb, Atp5po, Avpr1a, B3galt2, Baiap2l1,
BC147527, Bcl2l1, Bcl6, Bmal1, Btg1, Btg2, C9orf72, Ca14, Ca3, Cavin2, Ccng2, Cd14, Cd24a, Cd55, Cd93, Cdh5, Cdkn1a, Cebpd, Ces1d, Chd1, Chka, Cldn6, Clic4, Clp1, Clpx,
Col4a1, Cox20, Cpeb2, Cpne6, Cry1, Csf1r, Ctla2a, Ctrl, Cul1, Cxcl10, Cxcl2, Cyp1a2, Cyp26a1, Cyp2b10, Cyp3a11, Cyp3a16, Cyp4a10, Cyp4a14, Cyp4a32, Cyp4b1, Cyp4b1-ps2, Cyp8b1, D1Ertd75e, Dct, Ddit4,
Ddx46, Dnajb1, Dtx2, Dusp1, Dusp16, Dusp6, DXErtd11e, Eci2, Efna1, Egr1, Ehhadh, Elovl2, Elovl3, Epb41l1, Erv4, Ethe1, Ets2, F8, Fam107b, Fcna, Fgf2, Fgfbp1, Fkbp5, Fos, Foxf1,
Fyn, Gadd45b, Gclc, Gdf15, Gja1, Gldc, Gm7334, Gm9790, Gstm6, H2bc3, Hba-a1, Hbb-b2, Hdc, Herpud1, Hhex, Hmox1, Hoxa5, Hspa1a, Htr1a, Iapp, Id1, Idh2, Idh3b, Ifrd1, Igfbp1,
Il1r2, Inhbb, Inmt, Insrr, Irf6, Ivns1abp, Jund, Kars1, Kdg4, Khdrbs1, Klf10, Klf6, Krt18, Krt8, Lgalsl, Lpin1, Lrrc8c, Luc7l2, Lyve1, Maff, Mafk, Gck, Mettl26, Mmp15, Mmp8,
Mrap, Mrc1, Mxd1, Mybph, Ndrg1, Nedd1, Nfil3, Nfkbia, Ngp, Nnt, Myc, Nopchap1, Nr2c2, Nup35, Id3, Osbpl11, Oser1, Pcp4l1, Pdk4, Pfkfb1, Pgp, Phf13, Pira1, Pla2g7, Plpp1,
Pnrc1, Postn, Ppp1r3c, Prdx5, Prmt2ip, Ptp4a1, Ran, Rap2a, Rasd1, Rbm15, Rbm22, Rcan1, Rcl1, Rell1, Retreg1, Retsat, Rexo5, Rhpn2, Rnf141, Zfp36, Rora, Rpl22l1, Rsph1, S100a10, S100a8, S100a9,
Sdcbp, Serpinb2, Serpine2, Sertad1, Sgk1, Slc10a6, Slc22a28, Slc25a4, Slc39a4, Slc7a9, Smad7, Smap1, Sqstm1, Srgn, Srxn1, St8sia1, Stab1, Suv39h2, Syp, Tab2, Tardbp, Tbr1, Thbd, Thbs1, Tiparp,
Tle1, Tlx2, Tmem109, Trp53inp2, Tspan33, Tspan7, Tuba3a, Tuba3b, Tubb2a, Tubb3, Tubb5, Tubb6, Tymp, Tyr, Ubac2, Ubc, Ube2m, Ubr4, Ucp3, Vasp, Vmp1, Vwa7, Yars1, Ythdf2, Zbtb2,
Zbtb35, Zfhx4, Zfp316, Zfp532, Zfp90
